Gene list: Phenylephrine (hydrochloride)_HOP62
Species: Homo sapiens
Database: Harmonizome dataset Tahoe Therapeutics Tahoe 100M Perturbation Atlas
Description: Phenylephrine (hydrochloride) perturbation in HOP62 cell line (Tahoe Therapeutics)
Set type: drug perturbation
Association: gene-drug perturbation associations by differential expression of gene following drug perturbation
Measurement: gene expression by RNA-seq

Increased expression (100):
- CD44 (CD44 molecule (IN blood group))
- ERRFI1 (ERBB receptor feedback inhibitor 1)
- ITGB1 (integrin subunit beta 1)
- ASPH (aspartate beta-hydroxylase)
- TOP2A (DNA topoisomerase II alpha)
- ITGA2 (integrin subunit alpha 2)
- MSN (moesin)
- CDCP1 (CUB domain containing protein 1)
- HSP90AB1 (heat shock protein 90 alpha family class B member 1)
- CENPF (centromere protein F)
- CALM1 (calmodulin 1)
- MAP4K4 (mitogen-activated protein kinase kinase kinase kinase 4)
- GBE1 (1,4-alpha-glucan branching enzyme 1)
- AKT3 (AKT serine/threonine kinase 3)
- STC1 (stanniocalcin 1)
- DCBLD2 (discoidin, CUB and LCCL domain containing 2)
- KPNA4 (karyopherin subunit alpha 4)
- ANTXR2 (ANTXR cell adhesion molecule 2)
- RASA2 (RAS p21 protein activator 2)
- PGK1 (phosphoglycerate kinase 1)
- TUBB6 (tubulin beta 6 class V)
- ZNF148 (zinc finger protein 148)
- RFWD3 (ring finger and WD repeat domain 3)
- CKAP5 (cytoskeleton associated protein 5)
- NGLY1 (N-glycanase 1)
- VMP1 (vacuole membrane protein 1)
- TPX2 (TPX2 microtubule nucleation factor)
- RB1CC1 (RB1 inducible coiled-coil 1)
- TM4SF1 (transmembrane 4 L six family member 1)
- PABPC1 (poly(A) binding protein cytoplasmic 1)
- TPM3 (tropomyosin 3)
- TRIO (trio Rho guanine nucleotide exchange factor)
- PITPNC1 (phosphatidylinositol transfer protein cytoplasmic 1)
- MYO10 (myosin X)
- SIPA1L1 (signal induced proliferation associated 1 like 1)
- VAPA (VAMP associated protein A)
- PTPN12 (protein tyrosine phosphatase non-receptor type 12)
- LAMC1 (laminin subunit gamma 1)
- KIF5B (kinesin family member 5B)
- DIAPH3 (diaphanous related formin 3)
- PLAUR (plasminogen activator, urokinase receptor)
- CLIC4 (CLIC family member 4)
- MKI67 (marker of proliferation Ki-67)
- MIS18BP1 (MIS18 binding protein 1)
- RPS6KA5 (ribosomal protein S6 kinase A5)
- RTN4 (reticulon 4)
- SMC4 (structural maintenance of chromosomes 4)
- ASPM (assembly factor for spindle microtubules)
- ARPC2 (actin related protein 2/3 complex subunit 2)
- ZC3H11A (zinc finger CCCH-type containing 11A)
- CEP95 (centrosomal protein 95)
- SON (SON DNA and RNA binding protein)
- SLC4A7 (solute carrier family 4 member 7)
- SMARCC1 (SWI/SNF related BAF chromatin remodeling complex subunit C1)
- EYA1 (EYA transcriptional coactivator and phosphatase 1)
- AGAP1 (ArfGAP with GTPase domain, ankyrin repeat and PH domain 1)
- CDC27 (cell division cycle 27)
- HIPK3 (homeodomain interacting protein kinase 3)
- KIF18B (kinesin family member 18B)
- NDC80 (NDC80 kinetochore complex component)
- CHD1 (chromodomain helicase DNA binding protein 1)
- CALM2 (calmodulin 2)
- AKAP12 (A-kinase anchoring protein 12)
- TOP1 (DNA topoisomerase I)
- CENPE (centromere protein E)
- COL4A1 (collagen type IV alpha 1 chain)
- P4HB (prolyl 4-hydroxylase subunit beta)
- MNAT1 (MNAT1 component of CDK activating kinase)
- KIF4A (kinesin family member 4A)
- RRM2 (ribonucleotide reductase regulatory subunit M2)
- RFX8 (regulatory factor X8)
- RICTOR (RPTOR independent companion of MTOR complex 2)
- RNF145 (ring finger protein 145)
- NR3C1 (nuclear receptor subfamily 3 group C member 1)
- SMAP1 (small ArfGAP 1)
- SPRED1 (sprouty related EVH1 domain containing 1)
- ANLN (anillin, actin binding protein)
- ECT2 (epithelial cell transforming 2)
- ACSL3 (acyl-CoA synthetase long chain family member 3)
- BUB3 (BUB3 mitotic checkpoint protein)
- POLR2B (RNA polymerase II subunit B)
- CCNL1 (cyclin L1)
- CLTC (clathrin heavy chain)
- ZFC3H1 (zinc finger C3H1-type containing)
- SRRM1 (serine and arginine repetitive matrix 1)
- KIAA1549L (KIAA1549 like)
- CRLS1 (cardiolipin synthase 1)
- ACTR3 (actin related protein 3)
- SFPQ (splicing factor proline and glutamine rich)
- KIF11 (kinesin family member 11)
- PPFIBP1 (PPFIB scaffold protein 1)
- MARK3 (microtubule affinity regulating kinase 3)
- NUCKS1 (nuclear casein kinase and cyclin dependent kinase substrate 1)
- RBM39 (RNA binding motif protein 39)
- CENPC (centromere protein C)
- ITPRID2 (ITPR interacting domain containing 2)
- CEP350 (centrosomal protein 350)
- EGR1 (early growth response 1)
- DNAJB14 (DnaJ heat shock protein family (Hsp40) member B14)
- BCAR3 (BCAR3 adaptor protein, NSP family member)

Decreased expression (100):
- GAPDH (glyceraldehyde-3-phosphate dehydrogenase)
- HSPA5 (heat shock protein family A (Hsp70) member 5)
- TMSB10 (thymosin beta 10)
- HSP90B1 (heat shock protein 90 beta family member 1)
- MT2A (metallothionein 2A)
- FN1 (fibronectin 1)
- VIM (vimentin)
- PTMA (prothymosin alpha)
- RPLP1 (ribosomal protein lateral stalk subunit P1)
- FTL (ferritin light chain)
- IER3 (immediate early response 3)
- NDRG1 (N-myc downstream regulated 1)
- CXCL8 (C-X-C motif chemokine ligand 8)
- ERO1A (endoplasmic reticulum oxidoreductase 1 alpha)
- LOC112694756 (uncharaterized LOC112694756)
- RPL12 (ribosomal protein L12)
- SIPA1L3 (signal induced proliferation associated 1 like 3)
- LOX (lysyl oxidase)
- RPS6 (ribosomal protein S6)
- CDH13 (cadherin 13)
- FAM13A (family with sequence similarity 13 member A)
- CCND1 (cyclin D1)
- RPS8 (ribosomal protein S8)
- ANXA2 (annexin A2)
- RPL23 (ribosomal protein L23)
- TPT1 (tumor protein, translationally-controlled 1)
- FNDC3B (fibronectin type III domain containing 3B)
- RPL28 (ribosomal protein L28)
- RPS19 (ribosomal protein S19)
- WSB1 (WD repeat and SOCS box containing 1)
- YBX1 (Y-box binding protein 1)
- IGFBP3 (insulin like growth factor binding protein 3)
- RBMS3 (RNA binding motif single stranded interacting protein 3)
- RUNX1 (RUNX family transcription factor 1)
- RPS20 (ribosomal protein S20)
- ACTG1 (actin gamma 1)
- ADM (adrenomedullin)
- PFKFB4 (6-phosphofructo-2-kinase/fructose-2,6-biphosphatase 4)
- COL5A1 (collagen type V alpha 1 chain)
- LGALS1 (galectin 1)
- EFNA5 (ephrin A5)
- RPL35A (ribosomal protein L35a)
- S100A10 (S100 calcium binding protein A10)
- RLF (RLF zinc finger)
- GNAS (GNAS complex locus)
- HMGA2 (high mobility group AT-hook 2)
- RPS14 (ribosomal protein S14)
- TGFBI (transforming growth factor beta induced)
- JUN (Jun proto-oncogene, AP-1 transcription factor subunit)
- FTH1 (ferritin heavy chain 1)
- APBB2 (amyloid beta precursor protein binding family B member 2)
- HDLBP (high density lipoprotein binding protein)
- SLC6A6 (solute carrier family 6 member 6)
- IRS2 (insulin receptor substrate 2)
- CANX (calnexin)
- PCBP3 (poly(rC) binding protein 3)
- RPL19 (ribosomal protein L19)
- RACK1 (receptor for activated C kinase 1)
- PKM (pyruvate kinase M1/2)
- RPLP2 (ribosomal protein lateral stalk subunit P2)
- KCNMA1 (potassium calcium-activated channel subfamily M alpha 1)
- RAB1A (RAB1A, member RAS oncogene family)
- RPS24 (ribosomal protein S24)
- USP3 (ubiquitin specific peptidase 3)
- SLC2A3 (solute carrier family 2 member 3)
- RPS16 (ribosomal protein S16)
- TGFB1 (transforming growth factor beta 1)
- FAM162A (family with sequence similarity 162 member A)
- ABL2 (ABL proto-oncogene 2, non-receptor tyrosine kinase)
- ZNF292 (zinc finger protein 292)
- RPL9 (ribosomal protein L9)
- FLNA (filamin A)
- ASTN2 (astrotactin 2)
- RPL7 (ribosomal protein L7)
- SEMA4B (semaphorin 4B)
- LMNA (lamin A/C)
- RPLP0 (ribosomal protein lateral stalk subunit P0)
- RPL34 (ribosomal protein L34)
- RPL8 (ribosomal protein L8)
- FOSB (FosB proto-oncogene, AP-1 transcription factor subunit)
- HM13 (histocompatibility minor 13)
- UGCG (UDP-glucose ceramide glucosyltransferase)
- EEF2 (eukaryotic translation elongation factor 2)
- SQSTM1 (sequestosome 1)
- MYOF (myoferlin)
- INTS6 (integrator complex subunit 6)
- HILPDA (hypoxia inducible lipid droplet associated)
- LDHA (lactate dehydrogenase A)
- RPS27A (ribosomal protein S27a)
- NAV1 (neuron navigator 1)
- BTG1 (BTG anti-proliferation factor 1)
- IGF1R (insulin like growth factor 1 receptor)
- KDM3A (lysine demethylase 3A)
- RPL37 (ribosomal protein L37)
- CAVIN1 (caveolae associated protein 1)
- HIP1 (huntingtin interacting protein 1)
- RPL30 (ribosomal protein L30)
- BCAT1 (branched chain amino acid transaminase 1)
- ANKRD11 (ankyrin repeat domain 11)
- GLIS3 (GLIS family zinc finger 3)
